Organism: Homo sapiens
Source: Enrichr library LINCS L1000 Chem Pert
Set type: genes differentially expressed after treatment with a drug or compound
Resource: https://clue.io/

Up-regulated or higher (33):
CLDN3, GREM1, SPON1, TSPAN4, PDZRN3, TNS3, MLXIP, AUTS2, PAX8, ADCY7, LAPTM4B, RGS10, TNFSF10, PRKCI, ACKR3, CCR2, PRAME, CXADR, SLC39A8, ACTG2, SCNN1A, YWHAE, PAM, GAS6, HOXC10,
ITM2C, ALDH7A1, RNF130, CDH1, LYN, SNHG14, ADAM28, GRAMD2B

Down-regulated or lower (45):
- ADD3 (adducin 3)
- ADM (adrenomedullin)
- CA12 (carbonic anhydrase 12)
- CBR3 (carbonyl reductase 3)
- CDC25A (cell division cycle 25A)
- CHI3L1 (chitinase 3 like 1)
- CKS2 (CDC28 protein kinase regulatory subunit 2)
- CLU (clusterin)
- COG2 (component of oligomeric golgi complex 2)
- COL1A2 (collagen type I alpha 2 chain)
- COL3A1 (collagen type III alpha 1 chain)
- CXCL8 (C-X-C motif chemokine ligand 8)
- DDX39A (DExD-box helicase 39A)
- DLC1 (DLC1 Rho GTPase activating protein)
- DNAJB1 (DnaJ heat shock protein family (Hsp40) member B1)
- DUSP5 (dual specificity phosphatase 5)
- EIF5 (eukaryotic translation initiation factor 5)
- FTH1 (ferritin heavy chain 1)
- GADD45A (growth arrest and DNA damage inducible alpha)
- GADD45B (growth arrest and DNA damage inducible beta)
- GATA6 (GATA binding protein 6)
- GCLM (glutamate-cysteine ligase modifier subunit)
- GLUL (glutamate-ammonia ligase)
- HBEGF (heparin binding EGF like growth factor)
- HILPDA (hypoxia inducible lipid droplet associated)
- IER3 (immediate early response 3)
- IER5 (immediate early response 5)
- KCNE4 (potassium voltage-gated channel subfamily E regulatory subunit 4)
- KRT19 (keratin 19)
- LGALS3 (galectin 3)
- LTF (lactotransferrin)
- MAFF (MAF bZIP transcription factor F)
- NRN1 (neuritin 1)
- PIK3R1 (phosphoinositide-3-kinase regulatory subunit 1)
- RGCC (regulator of cell cycle)
- RGS1 (regulator of G protein signaling 1)
- S100P (S100 calcium binding protein P)
- SCGB2A2 (secretoglobin family 2A member 2)
- SGK1 (serum/glucocorticoid regulated kinase 1)
- SLC1A1 (solute carrier family 1 member 1)
- SLC2A5 (solute carrier family 2 member 5)
- TIPARP (TCDD inducible poly(ADP-ribose) polymerase)
- TNFRSF21 (TNF receptor superfamily member 21)
- TNPO1 (transportin 1)
- ZFP36 (ZFP36 zinc finger CCCH-type)

Gene set: LJP006 BT20 3H-A443654-10
